Gene set: Thioguanine-12 mg/kg in Corn Oil-Rat-Spleen-3d
Species: Rattus norvegicus
Database: Enrichr library DrugMatrix
Set type: genes differentially expressed in rat or human cells and tissues after a compound
Resource: https://ntp.niehs.nih.gov/drugmatrix/

Up-regulated or higher (264):
Gsta3, C1qb, Dalrd3, Sptbn1, Rpl6, Akt1, Mgp, Npc2, Slc7a12, Vmp1, Rtn1, Cyp1b1, Cdh1, Sert1, Mfge8, Dapk1, Clk4, Enc1, Mllt6, Marcks, Plbd2, Ehd4, Notch2, Mrps5, C1qc,
Nptxr, Hopx, Tyrobp, Vcam1, Dab2ip, Vipr1, Cblb, Ddx50, Nlgn2, Sparc, Gpr88, Uqcrh, Hexa, Hmox1, Aldh3a2, Ltbp4, Procr, Vdr, Arf4, Fgl2, Tacr1, Acp5, Tprg1l, Zfx, Tsc22d3,
Txn1, Stat3, Lgals3, Ankrd13c, HIAT1, Cr1l, Kcna2, Slc35b3, Serping1, Adora3, Rtl8a, Asxl1, Isyna1, Kank1, Scn7a, Btf3, Ranbp9, Eef1b2, Igfbp3, Cd74, Psme2, Cav1, Tns1, Hspa5, Pabir1,
Tmem43, Atp6v1a, Laptm4b, Chst10, Spon2, Pcmtd2, Acaa2, Mgat3, Pld2, Lage3, Ccnt2, Dusp2, Map4k3, Ddx24, Adamtsl2, Rapgef5, Ece1, Abi3bp, Tmt1a, Hrg, Ndufb8, Fcna, Secisbp2l, Rrp7a, Ankmy2,
Zfp219, Rab5if, Mtmr10, Rnase4, Atp2b1, Dync1i2, Shisa5, Klf9, Ptpn7, Son, Snn, Dyrk2, Slco2b1, Htra1, Srrm2, Fkbp5, Abhd8, Bcap31, Ppp4r3a, Sdcbp, Sparcl1, Irf2bpl, Kti12, Ctsf, Jun,
Zfp36l1, Pnp, Plcg1, Uhrf2, Gpha2, Arrb2, Rps6, Mxd4, C1h19orf12, Msl1, Xdh, Il18, Tmem176a, Sars1, RT1-DMb, Fabp4, Ccng1, Rbis, Septin9, Arl8b, Clic2, Hrk, Gsta2, Ddx6, Sypl1,
Inhbe, Cp, Gstt3, Fyttd1, Mat2b, Cebpd, Park7, Mag, Capn15, Rnpc3, Atp1b1, Serpini2, Ubl3, Rps5, Pklr, Fxyd2, Aoc3, Zfp36l2, Ibsp, Slc40a1, Ccl6, Chmp5, Laptm5, Tceal9, Grn,
Ptpn6, Cisd1, Shmt2, Scn4a, Pacc1, Pcbp1, Lrg1, Pnpla2, Rere, Glul, Cdk19, Zfp541, Fbh1, Ip6k1, Katnbl1, Asic3, Rilpl2, Vegfa, Stard7, Snw1, Maf, Glod5, Gnb1, Papss1, Ctla2a,
Banf1, Tspan3, Gsr, Ptpn11, Pip5k1c, Rpl32, Sulf2, Gpnmb, Ghdc, Pik3cd, Rai14, Tcf7, Npy, Rnf130, Vps51, Vsir, Rps8, Clec4a3, Hmga2, Serpina3n, Lrp1, Baat, Bri3, Cxcl12, Tgoln2,
Usp2, Selenop, Tsen34, Fcgrt, Pecr, Hnrnpk, Stx1b, Ppfibp1, Gpx3, Adamtsl4, Bzw2, Wsb2, Rbm39, Snx5, Glb1, Txnip, Ifngr1, LOC494529, Ndfip1, Akap4, LOC120101643, Rnaset2, Kmt2c, Lamtor2, Mrfap1,
Trappc13, Atp5f1a, Il16, Pon2, Mycbp2, Ppp2cb, Sult1a1, Gldc, Anapc2, Popdc2, Alpk3, Smap2, Gng8, Faap24

Down-regulated or lower (336):
Abcb10, Abtb1, Acta2, Actl6a, Aif1, Akr1a1, Alad, Alas2, Alox15, Anp32e, Anxa1, Apeh, Arap1, Arf5, Arhgap45, Arhgdib, Asns, Atad2, Atosb, Atp5f1d, Atp5mc2, Atp5mc3, Atp5pb, Atp5po, Bcas2,
Bcl2l13, Bin1, Bloc1s2, Bnip3l, Bola3, Bpgm, C18h18orf32, C1qbp, Ca2, Calm2, Calm3, Canx, Ccl5, Ccna2, Ccnd2, Cd36, Cd37, Cd48, Cd63, Cdc25b, Cdc42, Cdc45, Cdca8, Cdk1, Cdkn2c,
Cdr2, Cenpt, Cfl1, Chd3, Ckap5, Clns1a, Cmpk1, Cmpk2, Cnot8, Cnot9, Cnppd1, Coa5, Comt, Cops9, Copz1, Cox5a, Cpeb4, Csrp1, Ctbp1, Cuta, Cxcl9, Cyb561a3, Cyb5a, Cycs, Dctpp1,
Dek, Dennd4b, Dhrs11, Dlgap5, Dnajc9, Dnase1l3, Dohh, Dusp7, Dut, Eef1e1, Eif2s1, Eif2s2, Eif3g, Eif4a1, Eif4e2, Eln, Emb, Erp29, Exosc4, Fam111a, Fam117a, Fam98a, Fancd2, Fbxo7, Fech,
Fen1, Flna, Fn3k, Furin, Gadd45a, Gar1, Gars1, Gata1, Gclm, Gda, Gins1, Gtf2b, Gypc, Hacd2, Hadh, Haus4, Hbs1l, Hdac1, Hemgn, Hipk1, Hk1, Hmbs, Hmgb2, Hnrnpa1, Hnrnpf,
Hspa8, Idh3g, Ifit1, Ifrd2, Il2rg, Incenp, Irf1, Irf5, Irf7, Isca1, Itpa, Jchain, Kansl2, Kat2b, Kcnn4, Kel, Khk, Kifc1, Kmt5a, Kmt5c, Lamtor1, Larp7, Lat, Lbr, Lcp1,
Ldha, Ldhal1, Lgals3bp, Lig1, LOC100912041, LOC366772, LOC641523, LOC685548, Lrba, Lsp1, Ly86, Lyar, Lyz2, Macroh2a1, Mcm4, Mdc1, Mdh2, Minpp1, Mki67, Mkrn1, Mmp14, Mmp2, Mpp1, Mpst, Mrpl17,
Mybl2, Myh9, Myo1g, Nap1l4, Ncapd2, Ncaph2, Ndel1, Ndufa5, Ndufs7, Nedd4l, Nedd8, Nfe2, Nherf1, Nkg7, Npm1, Nudt21, Nup210, Nxt1, Ola1, Parl, Pck2, Pcna, Pcolce, Pdcd6ip, Pdia4,
Pgam1, Pgap6, Phospho1, Pkib, Plac8, Pnrc2, Pola2, Pole4, Polr2g, Pop7, Ppp1cc, Prc1, Prdx1, Prdx2, Prf1, Prg2, Prkag1, Prph, Prps1, Psma2, Psma4, Psma5, Psma6, Psmb10, Psmb3,
Psmb7, Psmb9, Psmc2, Psmc5, Psmd5, Psmd6, Psme1, Ptpro, Pts, Rab8b, Rack1, Rbm17, Rec114, Rexo2, Rfc3, RGD1561181, RGD1563521, RGD1564906, RGD1565157, Rgs19, Rheb, Rhog, Rnf10, Rnf19a, Rnh1,
Rpl10, Rpl10a, Rpl12, Rpl29, Rpl39, Rps10, Rps11, Rps15, Rps17, Rps19, Rps3a, Rpsa, Rraga, Rrm1, Rsad2, RT1-Da, S100a4, S100a9, Sae1, Samd9, Sar1b, Sdf2l1, Sec11a, Selenow, Septin1,
Serp1, Sf3b2, Slc16a1, Slc25a3, Slc7a7, Slpi, Smox, Snx3, Sod1, Sp140, Spc24, Spcs3, Srd5a3, Srgn, Srsf5, Stmn1, Stmp1, Stradb, Sub1, Supt16h, Taldo1, Tbca, Tcp1, Tfrc, Timm23,
Tle5, Tmcc2, Tmed9, Tmem14c, Tmem223, Tmem256, Tmem50a, Tmem97, Tpm4, Tpt1, Traf3ip3, Trak2, Trir, Tspan8, Ttyh3, Tuba1b, Tubb4b, Tubb5, Tyms, Ucp2, Unc119, Urah, Urod, Usp18, Usp38,
Usp5, Vps29, Wbp2, Wdr45, Xpo1, Xpo7, Ybx3, Ypel3, Ypel4, Ywhah, Zmat2
